Organism: Homo sapiens
Source: Enrichr library RummaGEO DrugPerturbations 2025
Set type: genes differentially expressed after treatment with a drug or compound
Resource: https://rummageo.com/

Down-regulated or lower (24):
ADGRB3, ANK2, ARHGEF7, ATRN, ATXN7L3B, BSN, C14orf132, EPHB1, ERC1, FAM168A, FNIP2, GGA3, NEXMIF, OTOF, PCNX2, PPP1R12B, PRKCA, PTPRU, RGS18, SIAH3, SYNJ1, TCF20, TPPP, UNC5A

Gene list: GSE234767,GSE234769 3 V 1 COCAINE HUMAN
Study: GSE234767, GSE234769
